# CRCGN008_HEPG2_24H:M11

Organism: Homo sapiens
Source: Harmonizome dataset Carcinogenome Chemical Perturbation Carcinogenicity Signatures
Set type: small molecule perturbation
Association: gene-small molecule perturbation associations by differential expression of gene following small molecule perturbation
Measurement: gene expression by L1000 assay

barium chloride dihydrate 2.52 um perturbation at 24 h in HEPG2 (Carcinogenome)

Increased expression (31):
CHN1 NUDT9 MYLK PPARG BACE2 CARMIL1 MLLT11 ABCC5 ANO1 AMDHD2 VAV3 SMAD3 PLSCR1 GNA15 LPAR2 PLSCR3 BIRC2 TLK2 GPATCH8 SRC NSDHL ZNF589 CCNF WASF3 TMEM14A
TXNL4B USP6NL GLI3 B4GALT4 NECTIN4 TMPRSS11D

Decreased expression (27):
CCNB2 EGF HERPUD1 NVL HMG20B DERA GNAS DEAF1 ST6GALNAC2 ACAA1 LGMN IFT70A SLC12A1 TXNDC9 GDF15 NOL4 DEGS1 TRAPPC13 POMK HSF2BP RRAS RPS6KA2 KCNJ1 ITGB6 SLC30A4
CDC37L1 KNG1
